Organism: Homo sapiens
Source: Enrichr library HDSigDB Human 2021
Set type: gene signatures collected for Huntington's disease research
Resource: https://www.hdinhd.org/

Genes (55):
ACTA2, AK4, AK4P3, AP2A2, ATP2A2, BEX1, BEX2, BOK, CA4, CACNA1A, CADPS, CBX1, CCND2, CHGB, CLDN11, CPNE6, DLAT, ELAVL2, ENPP2, FRZB, GDI1, GORASP2, GPC1, KCNJ9, KIT,
KL, KLK8, LBP, LPL, LY6E, MARCKS, MOBP, MSX1, MYO5B, NEFL, NELL2, NEUROD6, NGEF, NPY2R, NREP, PFKP, PRKCA, PRKCD, RAB3IP, SGK1, SH3GL2, SLC31A1, SMS, SNAP91, SOCS2,
SPOCK1, SULT1E1, TGFB2, TTR, YWHAH

Gene set: CA3 Hippocampal Region Changed Genes PMID15084669
Study: PMID:15084669
